Gene set: AATK
Species: Homo sapiens
Database: Harmonizome dataset LINCS L1000 CMAP CRISPR Knockout Consensus Signatures
Description: apoptosis-associated tyrosine kinase. The protein encoded by this gene contains a tyrosine kinase domain at the N-terminus and a proline-rich domain at the C-terminus. This gene is induced during apoptosis, and expression of this gene may be a necessary pre-requisite for the induction of growth arrest and/or apoptosis of myeloid precursor cells. This gene has been shown to produce neuronal differentiation in a neuroblastoma cell line. Two transcript variants encoding different isoforms have been found for this gene. [provided by RefSeq, Jun 2011] (NCBI Entrez Gene Database, 9625)
Link: https://ncbi.nlm.nih.gov/gene/9625
Set type: gene perturbation
Association: gene-gene associations by differential expression of gene A following perturbation of gene B
Measurement: gene expression by L1000 assay

Increased expression (250):
XIC, MAP7, TFPI2, CEACAM6, SMC1A, ADIRF, G0S2, FIS1, NEFH, BASP1, S100P, QPCT, GALNT3, HSPB8, AZGP1, DNAJC15, IFIT1, GREM1, PCNA, AMIGO2, SLC7A5, DEFA4, SAMSN1, SRGN, FGFR3,
CPB1, CLC, PLAAT3, TYROBP, CEACAM8, CHGB, RSAD2, H2AC6, GNG11, EIF5A, GUCY1A1, TSPAN13, PON2, GPNMB, SLC25A13, LUM, COL11A1, NNMT, MMD, MIR22HG, H2BC5, CFB, TGFBI, GALNT7, ANXA3,
RGS1, GNAS, TM4SF1, RHOBTB3, RNASE1, LTF, RTN2, H1-2, ISYNA1, AQP1, LOXL2, RIN2, PCK1, CHI3L1, CANT1, SPINT2, ATP5MF, BCAT2, ARPC1B, MAF, ISG15, VCAM1, GGH, MFSD1, FILIP1L,
UTP14A, BIRC2, SLC25A46, BEX4, LIMCH1, PLIN2, EEF1A2, LEF1, FABP4, TACSTD2, GOLGA8H, SNAI2, LY6E, GULP1, TNNT1, BCAP31, CLU, LXN, CREM, TPD52L1, ADIPOQ, TPBG, P2RX5, TBX3, TARP,
GRIA2, ECM1, S100A12, TCN1, EPB41L3, SDCBP, GOLGA8A, IL7R, AHR, BPI, IFI6, CD36, NDUFB2, CPE, LYZ, SLCO4A1, DNAJA3, CAMP, GABARAPL1, SMAD7, NEAT1, PARP12, KCNK3, MGAM, MMP9,
ASAH1, CTSL, ZNF331, SCPEP1, AQP3, ALOX5, LOC105375355, EPHX1, MGLL, GMPR, ENPP1, ACP5, SELENBP1, LAMA5, TCIRG1, SLC38A1, POR, RNF6, DUSP3, APMAP, KRT7, PERP, CDC34, SIK1, GPRC5A,
ADAMTS1, HSPA1A, COX7B, CDH1, GALC, DDX21, NPTX2, MS4A3, EFNB2, CRISP3, SAMD9, SDF4, PXDC1, SEMA6A, PYGL, SCGB1D2, RGS16, MNDA, SC5D, FCGR3B, FN1, OBSL1, CD83, HERC6, VIM,
SPR, REEP5, MT1M, NAMPT, GPRC5B, SEMA3C, VAMP1, MBL2, TPSAB1, PPARG, KRT19, CST7, MINK1, PPIF, MAGI2, CYTL1, DHRS2, CDKN1A, HBD, TRIM36, CTSZ, NPY1R, FBXO21, CCP110, NUAK1,
DDRGK1, HSPH1, TBC1D9, BHLHE41, PFKFB3, PDIA4, SPON2, PHACTR2, CDKN1C, GLRX2, RNF128, FPR1, CXCL13, SLC46A3, ACADVL, HOPX, TIMM8B, EMID1, TFF1, CAPZA2, ABAT, UBA1, NLRP2, HCRT, C5AR1,
TMEM70, DOCK9, MX1, WSB1, RHOF, ADRA2A, OLFM4, CD320, DUSP5, PSMD2, CPA3, ITGAM, STX3, SCGB2A2, ZMYM2, SMARCD3, THBS1, HHEX, IRS2, FSTL1, KCNJ16, LYPLA1, ABCA8, HOXD3, HTATIP2

Decreased expression (250):
RPS4Y1, KDM5D, EIF1AY, GABRP, HS2ST1, PSMD10, CA12, DDX3Y, IMPA2, USP9Y, YBX3, DNMBP, UBR7, SERPINB9, SPINK5, LTA4H, LPP, TARBP1, RPS5, SET, PWP1, NUCKS1, LGALS13, NVL, RBM3,
SMCO4, SERPINB3, CMAHP, GNPTAB, EIF3F, PMM2, AKR1B10, GMDS, TUBB2A, CAPRIN1, RAB25, KCTD12, SRP72, HAUS4, TIMM9, OXA1L, CRYBG1, CDC123, PDE4B, ATP5MC2, H1-0, KLF6, F12, APOD, BSPRY,
BPHL, CD27, KIF20A, HOXC10, ECPAS, S100A7, RHCG, CD99, MAP2K6, NREP, EEF1D, ATP1A1, PRPF4, ATF4, NUSAP1, GSTA4, BPIFA1, CCNI, PLCB1, ANG, RRAS2, CCNB1IP1, LTBP1, RPL14, CCL20,
FBXW2, UBE2J1, SERTAD2, FGG, TCF7L2, UBE2E3, FOXJ3, CIT, FMO5, CCNA2, TTTY15, ARHGEF10, UBE2N, ITIH2, KYNU, TM9SF3, ZBTB35, PTPRZ1, RBPJ, TFPI, S100A2, CYP1A1, CRLF1, RGCC, CREB3L2,
ANKS1B, ELP1, HEATR1, SLC25A6, ECI2, HACD3, SPRR1B, ACTG2, DIPK1A, NMT2, IGFBP2, HIGD2A, ME2, DEFB1, SSR2, NCK1, RAB4A, EIF4B, IDH2, KHDRBS1, SSR1, EXOC5, UBR5, KRT16, SERPINB4,
ASB13, EIF3K, DAZAP2, HIPK1, GAPDH, CSDE1, SERPINB2, TMED9, RUBCNL, PRMT5, PRKRA, RARRES1, ENO2, GDI2, SIX2, CSTA, PAPSS1, SKIC8, PHB2, RPS9, SLC47A1, SPRR1A, PTBP3, IFT52, SIX1,
SPRR2B, STRN3, SIRT3, SCGB1A1, CALML3, CD2, SPIN1, EEF1B2, TUBA1A, CAPZB, GPATCH8, ATP2A2, RPIA, GARS1, ABI1, ODAM, CELF1, FBL, PAK1, MRPS27, GLUL, RPL8, MOXD1, XPO7, CZIB,
MAOB, CTDSPL, ATP2B4, SMAGP, GIMAP5, MUC4, DERA, RNF41, DCUN1D4, HAL, PRDX1, MEX3D, FKTN, APEX1, HSD17B11, HNRNPC, ZMYND11, ATXN1, SRSF1, PRKCA, DSP, UBXN7, POLR2I, ACTA2, FGFR1,
APOC2, TOMM20, HIPK3, COMMD9, ADAM28, CNOT8, ARL5A, IPO7, FGL1, TMEM38B, PHKB, AK2, H1-10, PLIN3, GTF2H4, ABITRAM, SELENOW, SPATS2, CLMN, RBBP4, SLC6A14, CCN2, GLTP, NDUFS3, ZDHHC6,
VNN1, C4BPA, OVGP1, LETMD1, CSRP3, DVL3, IER3IP1, USP39, CLEC11A, CLDND1, LAMA4, PRC1, MSX1, YIPF5, GATC, CDC50A, EFEMP1, EMX2, TRAPPC3, KLF4, NRN1, KLK13, RPL10, GIMAP4, RHOA
